VAT1L
Homo sapiens, CM4AI KOLF21J CRISPRi Gene Perturbation Atlas, Harmonizome

Up-regulated genes (253):
RASGRF1, WNT3A, BTG4, CFAP141, TMEM219, NT5DC3, HSF5, CMPK2, TMA7B, HRH3, ZNF77, MT1M, ADAT3, DIPK1A, PGLYRP1, MAGEC3, LY6K, NOTCH2NLB, TMF1, EFCC1, OR1L6, ATF4, ENSA, PCDHGA3, SPAG8,
ACE2, PLP1, HJV, CLEC4E, OR4D1, EIF3F, RBFOX1, RBP7, PDF, PAQR6, CIMIP3, LONRF3, VRK2, EPX, HBQ1, NCR1, TMEM176A, STX8, MAS1, TMEM255A, GALP, FOXJ1, KCNE1, KLHL32, ISL1,
NPAS4, PTH, H4C15, TMCC1, LBX2, YWHAZ, GRN, TSSK4, PTGER1, HTR6, SYCE3, ELOVL6, MESP1, APBB1IP, SLC23A1, SCN2A, LAMP3, DGLUCY, WFDC6, ANKDD1A, ZNF98, TTC13, CLUL1, DRC11, KLK14,
CCDC116, DCUN1D2, NANOS2, HRCT1, RESP18, SULT2B1, VGLL4, PEAR1, HTRA4, PPP2R5C, DCAF12L2, GP2, KDM5B, PPARD, TDO2, ATOSB, SCML1, ALOXE3, OR1B1, TEX52, PVRIG, ARFIP1, SPNS3, ZNF783, AIF1,
GMPPB, NT5C1A, GCKR, ST6GALNAC6, AREG, HIGD2A, TERF2IP, USP17L7, ZFYVE28, HRG, NXPE1, C10orf90, PANO1, ZAR1L, TPR, ROBO4, IFT22, GPR22, MYADML2, CABP4, LEKR1, TNNC2, IL6R, SNAI3, C6orf141,
RTP3, RNF227, TEX29, SERPINF1, GC, MAGEB16, SPMIP11, RAB6C, SRGAP2C, HNF1B, ZFP62, NBPF8, TBX10, OR52E4, FGF7, DMTN, FAM9C, NAPSA, TMEM181, MRPS11, MB, GRAP, PROCA1, MYH6, UBE2NL,
ABCG5, CATSPERH, GCM2, PRM1, ISG20L2, TLK1, ASB5, USO1, SMIM28, ALOX15B, HGD, ATG9A, C2orf80, NLRP10, GLOD5, SLC5A9, OR2A42, ABCA10, C8orf74, ADAM29, LAMB4, HHLA2, TCP11L2, NDC80, ABCC6,
CHMP3, RNF17, CFAP74, RPL5, MFAP4, CARD9, ADAD2, AP3D1, NR0B1, LGALS2, RNF144B, CYLC1, IGFBP1, CACNA1S, POU5F1B, MAPK8IP2, KLHL6, PDE6D, QRFP, PPP1R3A, SHISA8, SOWAHD, ABCB9, UBTF, AK6,
CMTM2, FCN3, SPMIP3, PIP4K2C, MS4A4A, MATCAP2, NRSN1, USP37, PRSS54, LTB, SELPLG, ASGR2, ZNF492, ZNF22, LDLRAD2, FNDC1, GSTT2, SHC4, CBLN3, TM4SF20, TTC8, GPX3, AKR1B15, BARX2, LRRC38,
CFAP73, STRIT1, PSMC3, TNFSF13, ZNF296, PHAF1, CTXND1, TIMELESS, CCDC154, IDI2, CPA2, HES4, GREM2, F2RL3, HBEGF, SPMAP2L, SHISAL2B, SDSL, UGT2B7, GTPBP10, ARHGEF37, AGAP2, SPAAR, CD6, SPEM1,
CCDC121, OSTC, NTSR2
